BRD-K49328571_dasatinib_A549_24_h_1.11_um
Homo sapiens, Harmonizome dataset LINCS L1000 CMAP Signatures of Differentially Expressed Genes for Small Molecules

Set type: small molecule perturbation
Association: gene-small molecule associations by differential expression of gene following small molecule perturbation
Measurement: gene expression by L1000 assay

Increased expression (182):
TCF7, AQP1, FZD7, BTG1, APOD, INAVA, DNAJC12, ZFP36L2, PERP, NR3C1, FGG, KRT15, FOXF2, CRIP1, CPA3, SLC2A3, TSPAN8, NR4A2, CDH17, OLFML2A, PIK3C2B, PLAAT3, PLIN2, FXYD3, AKR1C2,
TENT5A, RRAGD, CFD, NDRG1, AQP3, EPHX1, EPS8, SOX9, UGT2B28, ANXA13, S100P, TTC39A, CFB, ASS1, TNFSF10, CXCR4, CXADR, BCL3, SCNN1A, BEX1, EFNA1, FGA, TSPAN13, HERC6, IFIT1,
OBSL1, CEACAM6, AKR1C1, CXCL14, HPGD, STC1, TM4SF4, GPC4, AHR, AGR2, PDE4B, PIK3R1, BEX3, GMDS, IRS2, INHBB, LGALS3BP, MTUS1, GARRE1, CTSD, CYP1B1, RAP1GAP, TNFRSF11B, MARCKS, IL7R,
FCGBP, XBP1, ATP2A3, MFAP5, RSAD2, CD44, TM4SF20, SPDEF, TFF1, AZGP1, HK1, LPL, ISG15, NRIP1, MX2, KCNJ2, SELENOP, TBC1D9, ABCC3, TIMM22, AIM2, SIK1, AGTR1, OSBPL10, MX1,
KAZN, COG7, DDX17, SF1, MLPH, ATP2B1, VDAC1, KRT14, RRBP1, RNF144A, GAS1, MYH11, PDZK1IP1, BBX, CD55, SLC27A2, CERS6, CLGN, SLC67A1, BCL6, P4HTM, IGFBP4, NTS, CDH1, TSC22D1,
1060P11.3, SULT1A2, LDLR, PROS1, GPM6B, PBX1, GPX2, GPNMB, SLC24A3, CA12, TOX3, MAMLD1, IGKV1-5, SMARCA1, HSPD1, AZU1, MUC5B, AKR1C3, ELF3, CEACAM5, SELENBP1, EDEM1, IGFBP1, SCUBE2, CP,
VAMP2, SPOCK2, CBR3, SLPI, PLPP3, PTGS2, PRRC2C, MAPKAPK2, CPS1, ENPP2, ERBB3, CES1, CAST, DEPTOR, DAB2, TMT1A, EPCAM, CAMK2N1, LGALS4, CLU, DNAJA3, TSKU, FLRT3, IGL, LGR4,
GLUL, LAMB1, DHCR24, SLC12A2, LGALS8, RNASE4, LXN

Decreased expression (115):
ACTA2 ACTN1 ALDH1A3 ALOX5 ANXA3 ASNS BCAT1 BIRC3 CCL2 CCL20 CCN1 CCN2 CCND2 CD52 CD59 CD9 CDC42BPA CDH2 CHAC1 COL13A1 COL1A1 COL1A2 COL3A1 COL4A1 COL6A3
COX7A1 CST6 CSTA CTNNAL1 CTSZ CXCL1 CXCL8 DCN DENND2D DHRS2 DKK1 DSE EFEMP1 EFHD2 EIF5A EMP1 ENC1 EPHB2 FAM171A1 FBN2 FEZ2 FILIP1L FN1 FOSL1 GAL
GBP1 GLIPR1 GPER1 GRAMD2B GREM1 HOPX IGFBP7 IL1R2 ITM2A LCN2 LGALS1 LRRC17 MAGEB2 MAPK13 MGP MICB MMP12 MYLK NCK2 NDP NIBAN1 NT5DC2 ODC1 OSBPL3 PCNA
PEA15 PLCB1 PLK1 PLK2 PPP2R3C PROM1 PTGS1 PUS7 RAB4A RAI14 RAMP1 RBP1 RGCC RGS2 RPIA SCG5 SDC2 SERPINE1 SERPINE2 SLC7A11 SNRPB SPARC SPATS2L STAR STK17A
TAGLN TAGLN2 TES TFPI2 TGFBI THBS1 THBS2 TM6SF1 TNFRSF12A TPM1 TSPAN5 TUBB6 TXNDC9 USP6NL WNT5A
